Set: BRD-K83963101_MLN-8054_A549_24_h_1.11_um
Species: Homo sapiens
Database: Harmonizome dataset LINCS L1000 CMAP Signatures of Differentially Expressed Genes for Small Molecules
Set type: small molecule perturbation
Association: gene-small molecule associations by differential expression of gene following small molecule perturbation
Measurement: gene expression by L1000 assay

Increased expression (23):
- BAX (BCL2 associated X, apoptosis regulator)
- BTG2 (BTG anti-proliferation factor 2)
- CD44 (CD44 molecule (IN blood group))
- CDC42EP3 (CDC42 effector protein 3)
- CDKN1A (cyclin dependent kinase inhibitor 1A)
- DDB2 (damage specific DNA binding protein 2)
- FAS (Fas cell surface death receptor)
- FDXR (ferredoxin reductase)
- GADD45A (growth arrest and DNA damage inducible alpha)
- GLIPR1 (GLI pathogenesis related 1)
- LAMB1 (laminin subunit beta 1)
- MIR22HG (MIR22 host gene)
- MT1E (metallothionein 1E)
- MT1X (metallothionein 1X)
- MT2A (metallothionein 2A)
- PLEKHM1 (pleckstrin homology and RUN domain containing M1)
- RFX5 (regulatory factor X5)
- RPS27L (ribosomal protein S27 like)
- SERPINE1 (serpin family E member 1)
- SESN1 (sestrin 1)
- TNFRSF10B (TNF receptor superfamily member 10b)
- TRIM22 (tripartite motif containing 22)
- ZMAT3 (zinc finger matrin-type 3)

Decreased expression (6):
BGN, CD36, CDC45, SEH1L, TXNDC9, WIF1
